sulfasalazine-2882
Homo sapiens, Harmonizome dataset CMAP Signatures of Differentially Expressed Genes for Small Molecules

Set type: small molecule perturbation
Association: gene-small molecule associations by differential expression of gene following small molecule perturbation
Measurement: gene expression by microarray

Increased expression (99):
- PDE10A (phosphodiesterase 10A)
- CEP152 (centrosomal protein 152)
- HNRNPM (heterogeneous nuclear ribonucleoprotein M)
- DEPDC5 (DEP domain containing 5, GATOR1 subcomplex subunit)
- NTF3 (neurotrophin 3)
- LINC00597 (long independently transcribed non-coding RNA 597)
- CNN1 (calponin 1)
- BTG2 (BTG anti-proliferation factor 2)
- FOXE1 (forkhead box E1)
- STIM1 (stromal interaction molecule 1)
- ZNF484 (zinc finger protein 484)
- SNCA (synuclein alpha)
- NUMA1 (nuclear mitotic apparatus protein 1)
- MINAR1 (membrane integral NOTCH2 associated receptor 1)
- SMC1A (structural maintenance of chromosomes 1A)
- NHERF2 (NHERF family PDZ scaffold protein 2)
- MCTP2 (multiple C2 and transmembrane domain containing 2)
- SETBP1 (SET binding protein 1)
- PTPRN2 (protein tyrosine phosphatase receptor type N2)
- ERP44 (endoplasmic reticulum protein 44)
- MRPL41 (mitochondrial ribosomal protein L41)
- SPINK5 (serine peptidase inhibitor Kazal type 5)
- VAV2 (vav guanine nucleotide exchange factor 2)
- TBKBP1 (TBK1 binding protein 1)
- KLHL25 (kelch like family member 25)
- RUNX1 (RUNX family transcription factor 1)
- BUB1 (BUB1 mitotic checkpoint serine/threonine kinase)
- DLX2 (distal-less homeobox 2)
- BARX2 (BARX homeobox 2)
- EFNB3 (ephrin B3)
- EMID1 (EMI domain containing 1)
- CYP1B1 (cytochrome P450 family 1 subfamily B member 1)
- SNX29P2 (sorting nexin 29 pseudogene 2)
- TCEAL2 (transcription elongation factor A like 2)
- TAPBP (TAP binding protein)
- TAPBPL (TAP binding protein like)
- GSTT4 (glutathione S-transferase theta 4)
- KRT16 (keratin 16)
- SLC19A1 (solute carrier family 19 member 1)
- CEACAM7 (CEA cell adhesion molecule 7)
- CD82 (CD82 molecule)
- FFAR3 (free fatty acid receptor 3)
- BCORL1 (BCL6 corepressor like 1)
- OSBPL10 (oxysterol binding protein like 10)
- CNGB3 (cyclic nucleotide gated channel subunit beta 3)
- ERCC2 (ERCC excision repair 2, TFIIH core complex helicase subunit)
- FSCN1 (fascin actin-bundling protein 1)
- PAK1 (p21 (RAC1) activated kinase 1)
- RABEP2 (rabaptin, RAB GTPase binding effector protein 2)
- STOML1 (stomatin like 1)
- ALAS2 (5'-aminolevulinate synthase 2)
- FAM174B (family with sequence similarity 174 member B)
- HLF (HLF transcription factor, PAR bZIP family member)
- DHRS12 (dehydrogenase/reductase 12)
- PHF20L1 (PHD finger protein 20 like 1)
- MST1 (macrophage stimulating 1)
- PTGS1 (prostaglandin-endoperoxide synthase 1)
- ARID4B (AT-rich interaction domain 4B)
- SARM1 (sterile alpha and TIR motif containing 1)
- NF1 (neurofibromin 1)
- NYX (nyctalopin)
- PPP2R3B (protein phosphatase 2 regulatory subunit B''beta)
- OR2F1 (olfactory receptor family 2 subfamily F member 1)
- BCL2L10 (BCL2 like 10)
- PSG1 (pregnancy specific beta-1-glycoprotein 1)
- NUDT18 (nudix hydrolase 18)
- ZFHX4 (zinc finger homeobox 4)
- ASIC1 (acid sensing ion channel subunit 1)
- CAMK2B (calcium/calmodulin dependent protein kinase II beta)
- TNFAIP6 (TNF alpha induced protein 6)
- PRKCB (protein kinase C beta)
- HOPX (HOP homeobox)
- NR2F1 (nuclear receptor subfamily 2 group F member 1)
- MBD3 (methyl-CpG binding domain protein 3)
- SOAT2 (sterol O-acyltransferase 2)
- OTUB2 (OTU deubiquitinase, ubiquitin aldehyde binding 2)
- SHFL (shiftless antiviral inhibitor of ribosomal frameshifting)
- ABI2 (abl interactor 2)
- FBXL15 (F-box and leucine rich repeat protein 15)
- STK38L (serine/threonine kinase 38 like)
- DYNC1LI2 (dynein cytoplasmic 1 light intermediate chain 2)
- SPINK1 (serine peptidase inhibitor Kazal type 1)
- ATP6V0A4 (ATPase H+ transporting V0 subunit a4)
- CLCA3P (chloride channel accessory 3, pseudogene)
- CCNJL (cyclin J like)
- CFAP410 (cilia and flagella associated protein 410)
- FCN2 (ficolin 2)
- HNF1B (HNF1 homeobox B)
- SOX2 (SRY-box transcription factor 2)
- IKZF1 (IKAROS family zinc finger 1)
- PIK3IP1 (phosphoinositide-3-kinase interacting protein 1)
- REM1 (RRAD and GEM like GTPase 1)
- PLAAT2 (phospholipase A and acyltransferase 2)
- TMLHE (trimethyllysine hydroxylase, epsilon)
- MYH14 (myosin heavy chain 14)
- SFTPB (surfactant protein B)
- SDS (serine dehydratase)
- SLC7A9 (solute carrier family 7 member 9)
- C2orf68 (chromosome 2 open reading frame 68)

Decreased expression (100):
ACTL8 ADCY7 ARHGEF1 BCAS1 BCL2L2 BICRA C19orf73 CAMK4 CCDC68 CD8A CDK3 CLBA1 CORO7 CPPED1 CRYBG3 DAPP1 DOK1 DYRK3 EDAR ERCC4 F3 FAM110B FAM169A FBXW7 FGF23
FLCN GIT1 GNG7 GPATCH3 H3C2 HOXC10 HOXC4 HTR1E IFT140 IGSF1 IRF2BP1 KLHL36 KLRG1 KREMEN2 LAMB3 LOC729164 LRP2 LYL1 LZTR1 MAB21L4 MACF1 MAFB MAST3 MBTD1 MC1R
MT1H NDUFAF7 NOL10 NXPE3 OAS3 ODAD2 ORAI3 PEX26 PHF14 PIM1 PITX2 PLEKHO2 PLXNA3 POMT2 RAB11FIP5 RASL11B RLN1 RPL10L SCML2 SCN1B SECTM1 SERPINF1 SHARPIN SIK1 SIRT6
SLC12A5 SLC25A40 SLC67A1-AS SRD5A3 TAOK1 TFAP4 TH TIMM50 TMA16 TRIM21 TRPM4 TRPV6 TTBK2 UNC119 WDR33 WDR76 WDR91 WWC2 XAB2 XRCC2 ZBTB48 ZNF606 ZNF639 ZNF665 ZSCAN31
